Organism: Homo sapiens
Source: Enrichr library LINCS L1000 Chem Pert
Set type: genes differentially expressed after treatment with a drug or compound
Resource: https://clue.io/

Up-regulated or higher (125):
- CCL5 (C-C motif chemokine ligand 5)
- TMEM38B (transmembrane protein 38B)
- RENBP (renin binding protein)
- HLA-DRA (major histocompatibility complex, class II, DR alpha)
- IKBKE (inhibitor of nuclear factor kappa B kinase subunit epsilon)
- CPOX (coproporphyrinogen oxidase)
- PPP2R5B (protein phosphatase 2 regulatory subunit B'beta)
- DLEC1 (DLEC1 cilia and flagella associated protein)
- GP2 (glycoprotein 2)
- CAPN9 (calpain 9)
- ASAP2 (ArfGAP with SH3 domain, ankyrin repeat and PH domain 2)
- ARMC1 (armadillo repeat containing 1)
- BRD4 (bromodomain containing 4)
- OGFRL1 (opioid growth factor receptor like 1)
- FAM149B1 (family with sequence similarity 149 member B1)
- DKK3 (dickkopf Wnt signaling pathway inhibitor 3)
- MTERF3 (mitochondrial transcription termination factor 3)
- SPAG7 (sperm associated antigen 7)
- EIF3K (eukaryotic translation initiation factor 3 subunit K)
- VPS26C (VPS26 endosomal protein sorting factor C)
- NOS3 (nitric oxide synthase 3)
- ALDH3A1 (aldehyde dehydrogenase 3 family member A1)
- DCP1A (decapping mRNA 1A)
- MVP (major vault protein)
- GSAP (gamma-secretase activating protein)
- B4GALT7 (beta-1,4-galactosyltransferase 7)
- BEX4 (brain expressed X-linked 4)
- HCN2 (hyperpolarization activated cyclic nucleotide gated potassium and sodium channel 2)
- DDR2 (discoidin domain receptor tyrosine kinase 2)
- NPHS1 (NPHS1 adhesion molecule, nephrin)
- CALU (calumenin)
- PLS1 (plastin 1)
- OCEL1 (occludin/ELL domain containing 1)
- AHCYL2 (adenosylhomocysteinase like 2)
- RADX (RPA1 related single stranded DNA binding protein, X-linked)
- GPR22 (G protein-coupled receptor 22)
- PPM1G (protein phosphatase, Mg2+/Mn2+ dependent 1G)
- ALDH7A1 (aldehyde dehydrogenase 7 family member A1)
- DHRS2 (dehydrogenase/reductase 2)
- H2BC8 (H2B clustered histone 8)
- ENPP1 (ectonucleotide pyrophosphatase/phosphodiesterase 1)
- OR2B2 (olfactory receptor family 2 subfamily B member 2)
- CAPN10 (calpain 10)
- ATXN2L (ataxin 2 like)
- GAPDH (glyceraldehyde-3-phosphate dehydrogenase)
- CBFA2T2 (CBFA2/RUNX1 partner transcriptional co-repressor 2)
- MTMR1 (myotubularin related protein 1)
- COQ8A (coenzyme Q8A)
- CDC14B (cell division cycle 14B)
- HDAC6 (histone deacetylase 6)
- NPAS1 (neuronal PAS domain protein 1)
- TGFB2 (transforming growth factor beta 2)
- NRG1 (neuregulin 1)
- CAD (carbamoyl-phosphate synthetase 2, aspartate transcarbamylase, and dihydroorotase)
- APAF1 (apoptotic peptidase activating factor 1)
- SFI1 (SFI1 centrin binding protein)
- TMEM230 (transmembrane protein 230)
- NPHP4 (nephrocystin 4)
- ALDH3A2 (aldehyde dehydrogenase 3 family member A2)
- RAC2 (Rac family small GTPase 2)
- IKBKB (inhibitor of nuclear factor kappa B kinase subunit beta)
- CYP3A43 (cytochrome P450 family 3 subfamily A member 43)
- CCND2 (cyclin D2)
- PEA15 (proliferation and apoptosis adaptor protein 15)
- CCND1 (cyclin D1)
- PVR (PVR cell adhesion molecule)
- ADAMTS7 (ADAM metallopeptidase with thrombospondin type 1 motif 7)
- CARMIL1 (capping protein regulator and myosin 1 linker 1)
- PIP4K2A (phosphatidylinositol-5-phosphate 4-kinase type 2 alpha)
- SMNDC1 (survival motor neuron domain containing 1)
- ENDOU (endonuclease, poly(U) specific)
- DTX2 (deltex E3 ubiquitin ligase 2)
- EPS8L1 (EPS8 signaling adaptor L1)
- RRAGA (Ras related GTP binding A)
- HFE (homeostatic iron regulator)
- CHKB (choline kinase beta)
- ADCK2 (aarF domain containing kinase 2)
- ACSBG1 (acyl-CoA synthetase bubblegum family member 1)
- ARHGEF18 (Rho/Rac guanine nucleotide exchange factor 18)
- FERMT2 (FERM domain containing kindlin 2)
- AKR1A1 (aldo-keto reductase family 1 member A1)
- DCAF11 (DDB1 and CUL4 associated factor 11)
- TMEM97 (transmembrane protein 97)
- ATP5PF (ATP synthase peripheral stalk subunit F6)
- HTR5A (5-hydroxytryptamine receptor 5A)
- FUT9 (fucosyltransferase 9)
- APMAP (adipocyte plasma membrane associated protein)
- CCDC144A (coiled-coil domain containing 144A)
- DECR2 (2,4-dienoyl-CoA reductase 2)
- ZNF148 (zinc finger protein 148)
- CREB1 (cAMP responsive element binding protein 1)
- APOE (apolipoprotein E)
- ALPK3 (alpha kinase 3)
- CHMP4A (charged multivesicular body protein 4A)
- CYLD (CYLD lysine 63 deubiquitinase)
- HMOX1 (heme oxygenase 1)
- CA4 (carbonic anhydrase 4)
- SKIC2 (SKI2 subunit of superkiller complex)
- UBE2C (ubiquitin conjugating enzyme E2 C)
- ISOC1 (isochorismatase domain containing 1)
- FDFT1 (farnesyl-diphosphate farnesyltransferase 1)
- HNRNPH3 (heterogeneous nuclear ribonucleoprotein H3)
- AP2B1 (adaptor related protein complex 2 subunit beta 1)
- PIP (prolactin induced protein)
- ITGB3BP (integrin subunit beta 3 binding protein)
- RETREG2 (reticulophagy regulator family member 2)
- ADARB1 (adenosine deaminase RNA specific B1)
- EIF1AX (eukaryotic translation initiation factor 1A X-linked)
- SFN (stratifin)
- CAPG (capping actin protein, gelsolin like)
- COL4A3 (collagen type IV alpha 3 chain)
- FBXL12 (F-box and leucine rich repeat protein 12)
- ASAP3 (ArfGAP with SH3 domain, ankyrin repeat and PH domain 3)
- REEP5 (receptor accessory protein 5)
- PTPRC (protein tyrosine phosphatase receptor type C)
- BAIAP2L2 (BAR/IMD domain containing adaptor protein 2 like 2)
- CCL18 (C-C motif chemokine ligand 18)
- BICD2 (BICD cargo adaptor 2)
- LEPR (leptin receptor)
- EHMT1 (euchromatic histone lysine methyltransferase 1)
- TM4SF1 (transmembrane 4 L six family member 1)
- BAX (BCL2 associated X, apoptosis regulator)
- ATF1 (activating transcription factor 1)
- CLU (clusterin)
- IPO7 (importin 7)

Down-regulated or lower (42):
EED, JMJD6, ABCC8, DDX3X, KLHL21, EGFR, LMO4, HSPA13, PRR15L, SPINK2, FHL2, DDT, ELAC2, DALRD3, IFNA2, PSME2, ASPHD1, DMAC2L, FKBP4, DAXX, OXCT1, CYP1A1, LPGAT1, ZNF287, AQP4,
CCNA1, PTPRK, DNMBP, LSR, STAT5B, HROB, BMS1, C2CD2, CD84, BBS4, SERPINE1, HRH3, CINP, UBE3C, ERBB3, RECK, MAPKAPK2

Set: CPC013 PC3 6H-s1053-10.0
